Organism: Homo sapiens
Source: ChEA3 benchmark signatures
Content: genes that go down after a single transcription factor is knocked out, knocked down or overexpressed (GEO study)

Genes (259):
PARK7, CLTC, DHX15, UFD1, GTPBP4, ZNF638, PSMD14, CGA, EIF3G, RPS15A, CCNB1IP1, BMS1, SLC25A3, HMGA2, AKAP12, SLC25A5, RPL4, VPS35, RNF138, SNRPG, BMI1, RPS3, BANF1, EEF1A1, GADD45A,
ATP6AP1, RPL29, PTMA, DDX1, PSMD6, H2AC25, COX7A2, RPS5, NCOA4, GPX1, PSMA3, HOXA5, GNAS, MAP2K1, BAG2, GLMN, XRCC5, MPHOSPH6, IDH3B, MTHFD2, DRG1, COPS2, ENTR1, PSMA1, RPLP0,
POLE2, TIMM13, DNAJC2, DPM1, HSPA1B, TUBA1C, COMMD3, HNRNPM, MRPS10, SRP19, ACLY, NDUFAB1, ELAVL1, NVL, CNOT1, RPN2, RLIM, PSMC1, PRIM1, ALDOA, EFNB2, NOL8, IARS1, MYC, NPIPA1,
SRSF3, CSNK2B, ERGIC2, DCTPP1, RAB11A, UBE2E1, CDK2AP1, UQCRQ, COX7C, CARS1, ZBED5, TNKS2, HMGN1, NBPF14, CDC23, CCNC, TOR3A, HSPA5, ASCC3, ATP6V1E1, SLC3A2, RPL13A, PGAM1, CCT3, RPLP1,
EIF3L, NPM1, BCAP31, SRRM1, TUFM, TDP2, ZMPSTE24, ZWILCH, RPL9, PSMC4, NBPF10, RPL34, CTNNAL1, FGF13, USP1, MARCKSL1, TUBA1B, NOLC1, H2BC12L, MRPL9, RPS4X, POLR3E, GTF3A, EEF1G, DNTTIP2,
MORF4L2, PPIA, SLIT2, STARD7, UQCRFS1, CCT4, TSLIG3A, GAPDH, PPP2R2A, RPS7, CCNH, RPRM, TTC27, LGR5, TTC1, RPL13, RPS17, USP11, CXADR, ARPC1A, RPL21, SLC38A2, BHLHE40, AKR1B1, DKC1,
SF3B2, UBA52, GARS1, PKM, ARGLU1, PAICS, MCM2, RPL3, ZNF227, RPS27L, RPS18, RAI2, PRMT5, CAPZA1, JAG1, MLLT11, GLO1, RBMX, RAI14, CFL1, YWHAE, CCT5, HMGB2, DDX50, UNG,
UBE2G2, RPL13AP6, MRTO4, SERF2, YARS1, SRP54, SLC25A46, GOLGA8B, NOP53, LDHA, GLRX2, PHIP, EIF4A1, SRP9, TCEA1, BCLAF1, FOXC1, MRPS18B, H2BC12, BEX1, MRFAP1L1, PCNA, UTP6, DDX46, SF3A3,
PMPCB, ZWINT, CFAP20, GABARAPL2, CLTA, LDHB, NDUFAF4, CS, CNBP, CLIC4, CKB, RPL10A, RPL17, MEA1, H4C3, DDIT4, PPIF, PTPRO, RPL23A, RPL39, HOXA9, DUSP1, TUBA1A, CEBPB, MIF,
MKLN1, SET, NONO, HSP90AA1, TCP1, UBE2C, VDAC3, KCTD12, PPM1G, EIF2S3, RPS27, RPS24, ZCCHC8, UGGT2, HSPH1, NOP56, U2AF1, CALM2, YBX1, ARL6IP1, EIF3K, GSPT1, FOXF2, PRMT1, SCML1,
GOLGA7, CHCHD3, HMGN2, LTA4H, TBCB, EIF3D, RBBP7, TXLNG, PHB2

Experiment: HNF1B OE HUMAN GSE3308 CREEDSID GENE 280 DOWN
